Set: Linking Indirect Cytomegalovirus Monocyte GSE132048 6
Species: Homo sapiens
Database: Enrichr library RNAseq Automatic GEO Signatures Human
Study: GSE132048
Set type: genes differentially expressed between conditions of a GEO RNA-seq study

Up-regulated or higher (250):
ABCA1, ABI1, AC004556.1, ACOT9, ACOX2, ACSL1, AGA, AGAP9, ALOX5AP, ANKRD22, AP000769.1, AP1AR, AP4B1, APOL6, ARFGEF2, ARHGAP27, ARL4C, ARMC5, ASAH1, ATP1B1, ATXN7, B4GALT5, BAALC, BCL2A1, BHLHE40,
BST1, BTAF1, BTN3A2, C2, C3orf38, CALHM6, CCL18, CCL2, CCL3, CCL4, CCL4L2, CCL8, CD38, CD59, CD69, CD81, CD83, CFL2, CH17-8C20.5, CHURC1, CIITA, CKS2, CLEC10A, CLEC7A, CPVL,
CREG1, CRYBB2P1, CSAD, CTHRC1, CTSC, CTSD, CTSL, CXCL1, CXCL10, CXCL2, CXCL3, CXCL8, CXCL9, DDHD1, DDX54, DPP4, DRAM1, EIF1AX, ELL, ENPP4, EZR, FAM47E-STBD1, FAM90A6P, FCER1A, FCGR2A,
FDX1, FGL2, FNIP2, FRMD4A, FUCA2, GBP1, GBP5, GCH1, GCNT1, GIMAP4, GIMAP5, GIMAP6, GLIPR2, GM2A, GPR27, GRIN3A, GXYLT1, H4C14, HCAR3, HESX1, HEXA, HLA-C, HLA-DMA, HLA-DPB1, HLA-DQA1,
HLA-DQB1, HLA-DRA, HLA-DRB3, HLA-DRB4, HLA-E, HSF4, HTT, IDO1, IFI27, IFI44L, IFI6, IFIH1, IFIT2, IFIT3, IGF1, IL1RN, IRAG2, IVNS1ABP, KLF3, KLF6, LAMP1, LCN12, LENG9, LGMN, LILRA3,
LILRA5, LILRB4, LILRB5, LNX1, LPAR4, LPCAT2, LPIN1, LPIN2, LRAT, LRIG2, LRRC8C, LRRK2, LRTM3, LUC7L3, MAFK, MAMLD1, MAP3K1, MAPK13, MARCHF1, MARCKS, MBOAT1, MERTK, MPO, MPZL2, MS4A4A,
MS4A6A, MS4A7, MSR1, MTSS1, NAMPT, NCOA7, NFKBIZ, NME2, NR1H3, NR2C1, NT5C3A, OTUD1, P2RY13, PAG1, PARP14, PARP15, PCDHGA10, PCSK5, PDCD1LG2, PHTF2, PLCB2, PLPP3, PLSCR1, PLTP, POLK,
PRDM11, PROSER2, PRTFDC1, PSG2, PTGER4, PTPN22, RAPH1, RASGRP3, RBMS1, RFT1, RGPD6, RGS1, RNASET2, RNF141, RP11-203L2.3, RPL22L1, RSAD2, RUFY4, SAT1, SCCPDH, SERPINB2, SERPINB9, SERPING1, SETDB2, SFRP4,
SGMS1, SIGLEC14, SIK1, SLC22A15, SLC25A43, SLC2A3, SLC30A7, SLC37A1, SLC38A2, SLFN5, SMPDL3A, SNX14, SOAT1, SOCS2, SP6, SPN, SPP1, SPTBN1, SREBF1, SRPK1, SRSF7, STMN3, STRADB, STX1A, STX2,
SUCLG2, SUCNR1, SYT7, TAGAP, TCN2, TDRD9, TIMM23B, TLR2, TMEM176A, TMEM176B, TMEM192, TMEM9, TNF, TNFSF13B, TRIM33, TSPAN4, TTC17, TTF2, UBE2Q2P6, UGCG, VMO1, WDR74, ZFYVE16, ZFYVE26, ZNF121

Down-regulated or lower (250):
SLC16A6, SPINK1, NDUFA2, SLC7A11, RPS25, COX8A, COX6B1, DOCK8, UNC119B, TBCA, ZNF222, PPIF, RFXAP, GTF2B, FN1, PTGR1, GCLC, PPBP, TMEM51, STMP1, CXCR4, TBXAS1, FKBP4, SIRAL2, MDP1,
IFNGR1, RPS4Y1, CNOT3, TXLNGY, FOS, SNF8, SNTA1, TGFBR2, LYRM7, ATP5PF, HSPH1, LMNA, SP110, PRUNE1, MT1X, MARCKSL1, TXNIP, PGAM1, ATP6AP2, DUSP11, MRPL20, CA2, XBP1, DNAAF9, KDM5D,
MRPL18, CTSK, DUSP6, CNOT4, CLEC5A, MGAM, IDS, SDCBP, SLC44A1, DNAJB9, TUBA1A, FKBP1B, YWHAQ, UBXN6, MT1H, TUBA1C, LRRC31, MYO1E, CTNNAL1, FBP1, MPHOSPH10, ANPEP, RASAL1, NCF2, C5AR2,
NBPF19, DDX3Y, PRPF8, CBL, TBC1D14, TTF1, PRMT2, MGST1, ADIPOR1, DNAJB6, CHURC1-FNTB, KMO, MIS12, DNAJC6, CYTIP, FCAR, UBL3, FTH1, RPLP2, HSPA8, SEC61B, FUCA1, SH3BP5, FLNA, PREPL,
STK40, RPL35A, CXCL5, HSPD1, RCBTB2, S100A9, SORL1, H3-3A, MBOAT7, ANXA2, MT1G, HNMT, SCG5, FAM114A2, COMMD6, EYA3, SCYL1, UTY, GMPR2, SEC62, NUP214, ZFY, MRNIP, MT1F, BACH1,
GPR68, H2AC6, H2BC4, CD36, LYST, BET1, ABRACL, MAPKAP1, MFF, P2RY6, CD44, TPT1, PIK3R5, UBA52, HSPE1, TXLNB, RPS6KA3, GFPT1, CEMIP, TOMM7, MRPL53, TRAPPC11, ILF2, SNRPG, EIF4A3,
S100A4, CTD-2124B8.2, ROMO1, BAG6, MAP3K7CL, NIF3L1, RTN4IP1, MFSD6, PID1, ZNF367, TPST1, LRRC46, HSPA1A, UQCR11, MRPL41, SH3BGRL3, SGPL1, FAU, RTN1, CDK5RAP2, RPL26L1, GLIPR1, SDC2, RP11-402K9.1, BTG2,
GSN, NLRC4, RPL39, EGR1, NCF1C, CDC123, SLC7A8, XYLT1, MYCBP, INSIG1, ZNHIT2, SRP19, HMGB2, LCP1, FOXO3, GSR, TSPYL5, TALDO1, IL13RA1, MAN2A1, HSP90AA1, DYNLL1, H2AZ2, ATXN1, CYP1B1,
GAPT, LPL, TIMP1, ABCC1, TDO2, ZNF106, NAALAD2, PPP1R7, EIF1AY, SRXN1, RP13-726E6.2, NCF1, PTGFRN, USP22, ANAPC11, SNX16, NFKBIE, NDUFB1, MT2A, RAI14, H1-2, MCEMP1, TMEM258, HINT1, ZBED11,
TREML4, MYOF, RPL27, ARLN, C1orf122, PQBP1, MKKS, SMPD2, MED19, H2AC18, C1orf21, CYP27A1, STXBP5, ADAM28, BCAS2, S100A8, KRABD3, S100A6, ZNF230, ADA, CTBP2, HSBP1, GOLGA2, MBP, SORT1
